# CPC011 A549 6H-doxorubicin hydrochloride-10.0

Organism: Homo sapiens
Source: Enrichr library LINCS L1000 Chem Pert
Set type: genes differentially expressed after treatment with a drug or compound
Resource: https://clue.io/

Up-regulated or higher (133):
- MTMR7 (myotubularin related protein 7)
- PDIA5 (protein disulfide isomerase family A member 5)
- CNOT3 (CCR4-NOT transcription complex subunit 3)
- ALG6 (ALG6 alpha-1,3-glucosyltransferase)
- PDPK1 (3-phosphoinositide dependent protein kinase 1)
- IL22RA1 (interleukin 22 receptor subunit alpha 1)
- IGFALS (insulin like growth factor binding protein acid labile subunit)
- FKBP1A (FKBP prolyl isomerase 1A)
- IER3IP1 (immediate early response 3 interacting protein 1)
- ACOX1 (acyl-CoA oxidase 1)
- CLCNKB (chloride voltage-gated channel Kb)
- CCNE2 (cyclin E2)
- HNF4A (hepatocyte nuclear factor 4 alpha)
- TCF12 (transcription factor 12)
- PACC1 (proton activated chloride channel 1)
- PPP4C (protein phosphatase 4 catalytic subunit)
- NRG1 (neuregulin 1)
- ITGB3 (integrin subunit beta 3)
- DKFZP434A062 (uncharacterized LOC26102)
- TBC1D13 (TBC1 domain family member 13)
- PPP2R3C (protein phosphatase 2 regulatory subunit B''gamma)
- JMJD7 (jumonji domain containing 7)
- OR2B2 (olfactory receptor family 2 subfamily B member 2)
- MFNG (MFNG O-fucosylpeptide 3-beta-N-acetylglucosaminyltransferase)
- COL4A3 (collagen type IV alpha 3 chain)
- IER3 (immediate early response 3)
- DPYSL4 (dihydropyrimidinase like 4)
- AAGAB (alpha and gamma adaptin binding protein)
- C2orf68 (chromosome 2 open reading frame 68)
- CPNE6 (copine 6)
- RREB1 (ras responsive element binding protein 1)
- IFI44L (interferon induced protein 44 like)
- CLDN7 (claudin 7)
- MAP2K7 (mitogen-activated protein kinase kinase 7)
- ITPR1 (inositol 1,4,5-trisphosphate receptor type 1)
- BEX4 (brain expressed X-linked 4)
- IGFBP1 (insulin like growth factor binding protein 1)
- CASP1 (caspase 1)
- ITGB6 (integrin subunit beta 6)
- IDS (iduronate 2-sulfatase)
- KDR (kinase insert domain receptor)
- CAST (calpastatin)
- CCND2 (cyclin D2)
- CACTIN (cactin, spliceosome C complex subunit)
- IGSF3 (immunoglobulin superfamily member 3)
- IL16 (interleukin 16)
- PTPRO (protein tyrosine phosphatase receptor type O)
- CD55 (CD55 molecule (Cromer blood group))
- DCAF11 (DDB1 and CUL4 associated factor 11)
- ADCY9 (adenylate cyclase 9)
- TIPARP (TCDD inducible poly(ADP-ribose) polymerase)
- RFC5 (replication factor C subunit 5)
- BCKDK (branched chain keto acid dehydrogenase kinase)
- G6PD (glucose-6-phosphate dehydrogenase)
- CTRB2 (chymotrypsinogen B2)
- TMEM97 (transmembrane protein 97)
- BAX (BCL2 associated X, apoptosis regulator)
- PTPN21 (protein tyrosine phosphatase non-receptor type 21)
- CDH6 (cadherin 6)
- GAS1 (growth arrest specific 1)
- IL12A (interleukin 12A)
- ATOSB (atos homolog B)
- PLEKHJ1 (pleckstrin homology domain containing J1)
- HLA-DRA (major histocompatibility complex, class II, DR alpha)
- JUN (Jun proto-oncogene, AP-1 transcription factor subunit)
- ID4 (inhibitor of DNA binding 4)
- EPHX2 (epoxide hydrolase 2)
- PNLIPRP2 (pancreatic lipase related protein 2 (gene/pseudogene))
- AKAP13 (A-kinase anchoring protein 13)
- NAV2 (neuron navigator 2)
- ITGB4 (integrin subunit beta 4)
- RGS9 (regulator of G protein signaling 9)
- CRY2 (cryptochrome circadian regulator 2)
- WASHC4 (WASH complex subunit 4)
- NPAS2 (neuronal PAS domain protein 2)
- ADRA1A (adrenoceptor alpha 1A)
- ITIH4 (inter-alpha-trypsin inhibitor heavy chain 4)
- DLEC1 (DLEC1 cilia and flagella associated protein)
- ABHD5 (abhydrolase domain containing 5, lysophosphatidic acid acyltransferase)
- CCDC7 (coiled-coil domain containing 7)
- KIR2DS4 (killer cell immunoglobulin like receptor, two Ig domains and short cytoplasmic tail 4 (gene/pseudogene))
- CYLD (CYLD lysine 63 deubiquitinase)
- TM9SF1 (transmembrane 9 superfamily member 1)
- ZNF132 (zinc finger protein 132)
- TEDC2 (tubulin epsilon and delta complex 2)
- C2orf72 (chromosome 2 open reading frame 72)
- MRM1 (mitochondrial rRNA methyltransferase 1)
- ATP8B2 (ATPase phospholipid transporting 8B2)
- SMC3 (structural maintenance of chromosomes 3)
- FAM53B (family with sequence similarity 53 member B)
- CCDC91 (coiled-coil domain containing 91)
- SHTN1 (shootin 1)
- ELK1 (ETS transcription factor ELK1)
- KCTD12 (potassium channel tetramerization domain containing 12)
- API5 (apoptosis inhibitor 5)
- YME1L1 (YME1 like 1 ATPase)
- YIPF1 (Yip1 domain family member 1)
- ERBIN (erbb2 interacting protein)
- NR3C1 (nuclear receptor subfamily 3 group C member 1)
- KLHL22 (kelch like family member 22)
- ANK2 (ankyrin 2)
- PPP2R5D (protein phosphatase 2 regulatory subunit B'delta)
- KLK13 (kallikrein related peptidase 13)
- AVEN (apoptosis and caspase activation inhibitor)
- APMAP (adipocyte plasma membrane associated protein)
- HNRNPA3 (heterogeneous nuclear ribonucleoprotein A3)
- GP9 (glycoprotein IX platelet)
- NR2F6 (nuclear receptor subfamily 2 group F member 6)
- STIMATE (STIM activating enhancer)
- FGFR3 (fibroblast growth factor receptor 3)
- CYSLTR2 (cysteinyl leukotriene receptor 2)
- CNOT8 (CCR4-NOT transcription complex subunit 8)
- NABP2 (nucleic acid binding protein 2)
- ID3 (inhibitor of DNA binding 3)
- ZNF83 (zinc finger protein 83)
- ATXN10 (ataxin 10)
- ACKR4 (atypical chemokine receptor 4)
- ZNF821 (zinc finger protein 821)
- NCR3 (natural cytotoxicity triggering receptor 3)
- HOXB8 (homeobox B8)
- TMEM230 (transmembrane protein 230)
- DRD1 (dopamine receptor D1)
- ITGB5 (integrin subunit beta 5)
- CD164 (CD164 molecule)
- ATP5PF (ATP synthase peripheral stalk subunit F6)
- CLCN4 (Cl-/H+ antiporter 4)
- PHC1 (polyhomeotic homolog 1)
- ALPK1 (alpha kinase 1)
- NOX1 (NADPH oxidase 1)
- PTMA (prothymosin alpha)
- ASAP3 (ArfGAP with SH3 domain, ankyrin repeat and PH domain 3)
- B9D2 (B9 domain containing 2)
- LPCAT4 (lysophosphatidylcholine acyltransferase 4)

Down-regulated or lower (138):
HROB, EML3, GOSR1, PPP2R5C, DAXX, CCNC, EPHA3, STAT5B, AGPAT4, FDFT1, KIF14, BAG4, PSPH, ATP5MJ, AHSA1, HFE, GOSR2, KXD1, ABCC8, CALM1, MYRF, SLC19A4P, DDX4, PLSCR3, PAN2,
BHMT, TASOR2, ESR1, APOM, SOX11, AK2, RPN1, ACTL8, FKBP4, AMACR, ANGPTL2, AGL, RGS10, ABCA1, GUCA2B, RXYLT1, PPP2R5B, SQOR, SH3BP5, FMO2, DFFA, CFTR, GNA11, EGFR, AGK,
CDK5RAP2, BRD3OS, GFPT1, ITCH, ABCF1, LIPA, SLC30A3, NNT, ATP2C1, JADE2, APAF1, GHITM, ZNF586, XBP1, EED, ALOX12, SESN1, NUS1P3, CHRNA5, ARHGAP25, CCR9, NRAS, ELK4, ATP2B3, ERAP1,
HSP90AB1, CARMIL1, CRBN, MAPKAPK2, SGCB, HDGFL3, RFC2, ANXA5, RAC2, CHD3, CASP3, SMNDC1, PLSCR4, ACAA1, HADH, B3GALT1, LSM14A, ARMH3, COL5A1, PSME2, AOC4P, KLHL21, CCKAR, TFDP1, DMAC2L,
ANKRD10, CYLD, ARID5B, IL6ST, ARHGEF40, EDNRB, GALNT2, NUSAP1, PTPRK, BCAN, ABCC6, USP14, COL6A1, SLC25A14, HS3ST1, CD84, RECK, GPX7, COL4A6, DBI, LPGAT1, RFX5, FUBP1, ECD, TMCO1,
CEP76, NPC1, MOK, CTRL, MROH7, CHIC2, COL9A2, FEZ1, AASS, CCR2, PTK2B, C3, DNM1
